suramin sodium-7529
Homo sapiens, Harmonizome dataset CMAP Signatures of Differentially Expressed Genes for Small Molecules

Set type: small molecule perturbation
Association: gene-small molecule associations by differential expression of gene following small molecule perturbation
Measurement: gene expression by microarray

Increased expression (99):
ADAM12, AHCYL2, ALDH4A1, ALDH5A1, ANXA2P1, B3GALT4, BAIAP2, BATF3, BMP1, BMP4, BRCA1, BTBD7, BTN2A1, BTRC, CDK3, CDK5RAP2, CEP43, CPQ, CREB1, DDX60, DGCR2, DHRS2, ECE1, EGFR, EMP1,
EPN1, ESM1, EVI5, F3, FAAP100, FH, FKBP10, GALK2, GNAZ, GPALPP1, HCFC1R1, HSD17B6, HUS1, IL27RA, IREB2, ITGB1, KDM4C, KLHL22, LMAN1, LMNA, LTB4R, MCM3AP, MCTP2, METTL25B, MIA2,
MRPS12, MTM1, NADK, NF2, NFYA, NPAS2, NUP160, OR7E47P, OSTF1, PAFAH2, PALMD, PCYT2, PFDN4, PGK1, PLXNA3, PLXND1, POLDIP3, POLH, POLL, PTPN18, RARG, RNF126P1, SCARB1, SCIN, SFTPB,
SIRT2, SLC19A1, SMPD1, SMPDL3B, SMURF1, SOX4, TAB1, TDRD3, TECPR2, TEDC2, THBS3, TNFRSF25, TOLLIP, TOP3B, TRAF4, TRAPPC14, TRIM25, TRIM45, TSC22D4, TWF1, VEGFA, VPS13D, WDR1, XYLT2

Decreased expression (97):
PTPRU, BCAS3, LRP5L, BEX1, IGBP1, ZNF358, WNT7A, SLC4A3, ZXDC, NUP42, SERGEF, KRT86, EIF5A2, APOL6, TBC1D22B, ATG2B, CLUHP3, ZNF770, SMO, MYH15, OR7E156P, GMEB1, IQCC, KIF16B, ALOX12P2,
PLXNB3, STIM1, TESK2, GRAMD4, NCS1, CRYBG2, LMCD1, PALM, MYO1F, PCOTH, CLBA1, SLC9A7, HIRA, NYNRIN, MCTP1, PLAC1, CDKN1A, ODF2, MMP17, TAGLN3, CRISP2, MRNIP, ZNF749, CRYGC, SETD6,
HERC3, GPR3, RPGRIP1L, SCG5, ADPRM, TUBB2B, RAVER2, BAX, CYP27A1, OLFML2B, CTC1, RIBC2, HERC6, NPFFR1, ARID3A, KIFC1, CYP27B1, CHST5, H2AC14, NHERF2, CUZD1, COQ3, DNAJC28, MFHAS1, KCNK12,
GNG4, SPATA2L, PTGER2, USP19, MEGF8, CYP2R1, LMNB1, IFT81, LGALS4, IL4R, EYA4, AXIN1, SPIDR, RNPEPL1, IL12A, ZNF702P, GAL3ST4, COL9A3, DTX2, GSTCD, CORT, CNNM4
